Gene set: MPZ
Species: Homo sapiens
Database: Harmonizome dataset LINCS L1000 CMAP CRISPR Knockout Consensus Signatures
Description: myelin protein zero. This gene encodes a major structural protein of peripheral myelin. Mutations in this gene result in the autosomal dominant form of Charcot-Marie-Tooth disease type 1 and other polyneuropathies. [provided by RefSeq, Apr 2010] (NCBI Entrez Gene Database, 4359)
Link: https://ncbi.nlm.nih.gov/gene/4359
Set type: gene perturbation
Association: gene-gene associations by differential expression of gene A following perturbation of gene B
Measurement: gene expression by L1000 assay

Increased expression (250):
CD320, TFF1, SRC, METRN, SIRT3, AKAP8, DACH1, MXRA7, FASN, AGR2, FHL1, LTBP2, PLK1, TEX10, DHRS2, GOLGA8A, OLFM4, MGAT4B, SLC5A6, AMDHD2, MYO5C, PENK, NCAM1, MYBL2, CTSZ,
TWF2, AKAP12, ACOX2, H1-10, CYBA, TRIM28, PTP4A2, ENG, PCOLCE, TECR, CDH2, IGFBP2, DGAT1, ID1, GNG11, PTBP1, UBE2S, SORBS2, COL9A3, CD200, HNRNPA3, IFRD2, CYTH1, LRBA, AURKB,
EEF1D, TNNI2, H1-0, ATP5F1D, SDC2, SRSF6, SLC7A1, TPM2, ELK3, COMP, PAN2, SEC61A1, TBC1D16, CPSF1, SPARC, ALDOA, PUF60, KIF2C, IDH2, ZDHHC6, SCD, NFATC1, PDGFRA, PTOV1, PFKL,
GPX1, PLCB1, GPX4, GTSE1, HACL2, ELN, MACROD1, DUOX2, LSS, PMP22, BIN1, SRPX, HNRNPM, LYZ, P4HB, MCM2, ENPP2, TCF4, INSIG1, HIP1, FPGS, SLCO4A1, HNRNPAB, CBX6, TBX3,
MFAP2, BGN, NES, ESPL1, MAP2K2, GSTP1, LMNB2, AHCY, CCND1, GFUS, SLIT1, HAS2, COL6A2, ANTKMT, EIF5A, PLCXD1, PLXNB1, INSR, DACT1, SCARB1, POLE, LCP1, TUBB6, DEFA6, PDE10A,
PAFAH1B3, PKIA, CEBPA, CSGALNACT1, EMILIN1, THBS4, REG1A, LPIN1, SPHK1, EGFL7, NME4, MMP3, VEGFB, GSDMD, TUFM, EFNB2, MAN2C1, MAT2A, PLIN1, POLR2L, MDK, SLC16A5, AGPAT2, SRRT, SMAD7,
COL16A1, PRKCA, NID2, MGP, IFITM2, CLIC3, CRLF1, PRMT1, PRRC2A, SNRNP70, ENTPD6, TXLNA, RAD9A, ZMIZ1, LGR5, TGFB1, INPP5A, ZBTB18, FKBP10, BST2, LOX, CAD, GMDS, CRIP1, MDFIC,
PEX2, CDC42EP4, SORBS1, CALR, CDCA4, CACNA2D2, SREBF1, RBPMS, POR, SORBS3, GNAI2, STUB1, DNM1, AP2M1, REG3A, ACADVL, ISYNA1, TSPAN4, DEFA5, ZNF423, CERK, SPRY2, MTG1, TBCD, ICAM2,
POLD1, NUSAP1, CKM, LIMCH1, DDR2, MRPL23, TYMS, IFT81, ARHGAP33, ANP32B, FUS, PPARG, POLR2D, MYH2, ASF1B, DHRS3, TG, NDUFS7, EIF4G1, CSK, ISOC1, NUCB1, TLE4, GPSM2, HYAL2,
FST, MAPKBP1, SYNE2, KRT19, RPS4Y1, ADD3, ZCCHC14, RAD21, LUC7L, PLAAT1, GPAA1, DDX39A, TCF12, TSPAN13, MST1, COQ8A, PPM1G, CRYM, ARIH2, SAE1, IFITM3, DGKD, ATG4B, HHEX, SQSTM1

Decreased expression (248):
H2BC5 IFI27 CMAHP TNFSF10 NCF2 AQP3 CXCL10 DEFB1 S100A8 KYNU SNX10 TUBB2A RRAGA CSTA AHNAK2 SLC2A1 KRT17 CLEC2B CITED2 MAFB SMPDL3A TRIM29 KRT6A SYNGR3 S100A9
MAL BIRC3 SLPI ATF3 ACOT13 ALOX5AP ANXA1 LSM5 CAMK2N1 RALB GPR65 EGLN3 TDO2 F2RL1 CD59 GALC NIBAN1 KRT1 AKR1B10 PI3 THBD H2AC6 CASP1 IFIT3 CXCL11
FABP5 KLF4 IDO1 MCL1 NEFH JAG1 CD86 OPN3 KMO COL4A5 BBOX1 IL32 CYP1A1 ALOX5 LY96 IFI44L HSPA2 ABCG1 CYB5A HSPA6 CXCL8 GBP2 DAZAP2 MAGEA3 SPRR1B
PFDN4 NVL PMAIP1 CTBS CYB5R1 ABCG2 ARG1 MAF GCH1 NOX4 ATP6V1D RTN1 PEA15 NCOA3 GZMA RELB AIF1 CASP7 RND3 RDX FXYD3 SKAP2 SUPV3L1 C1orf54 SERPINB4
PTP4A1 PICALM MYOF CAV2 CCL20 NPL HTATIP2 KRT14 HAL GADD45A TRIM38 XPO7 IFI16 SELENOP SNAPC3 IFIT2 TRIM22 FMO1 FKBP1A TMEM140 PERP CCR2 MRS2 ZMAT3 RNF167
BPHL HBD ADAM28 SRD5A1 CDSN CLCA4 AK4 RSAD2 PTHLH IER5 CX3CR1 DUSP14 MAPK1 H2BC9 TUFT1 KRT23 GIMAP4 IFIT1 CHMP5 CHORDC1 RIGI SERPINB3 IKBKE TACSTD2 KRT10
CAST ALG8 DNAJB9 CEBPB GBP1 ARF6 AKR1C2 ANOS1 LORICRIN NDUFB1 CDKN1A FGL2 AKR1C1 AHSP ITPRID2 ATP6V1C1 STOM PDHX PDLIM1 GRB7 ENDOD1 OPTN CCL5 RARRES2 KLK10
TAP1 SLC7A7 H1-2 UQCRH COPS7A IFI44 RGS2 SSX1 IFIT5 ATP2B4 CCL14 ACKR3 ADM CTSK CNIH4 CTSS SERPINB5 CYBB GASK1B FCGR2B ADAM10 H2BC12 GNA13 CLNS1A TRIB2
SCGB2A1 RGCC HLA-DQA1 DDIT3 TRIM36 CCNA1 PELI1 MAOB RTCA KIFAP3 MYO1B STAM MAP1LC3B PAWR NAV3 BACH1 PIEZO2 LCP2 AP1G1 OAS1 BAMBI PCTP REXO2 CLEC7A GTF2H2B
SP110 NECAP1 ITGAM RLN2 TIMM8B CD55 FCGR3B RIOK3 NFATC3 USP15 MRPL48 EDEM3 ABCA12 GSR HNMT IL18 AVPI1 RLN1 YWHAH LITAF BAG2 PLEKHA5 RCBTB2
